Set: CPC006 NCIH2073 6H-BRD-K92317137-10.0
Species: Homo sapiens
Database: Enrichr library LINCS L1000 Chem Pert
Set type: genes differentially expressed after treatment with a drug or compound
Resource: https://clue.io/

Up-regulated or higher (165):
MOG, DYNLT1, KLF3-AS1, REG1CP, DICER1, DBH, PTK2B, GRIK1, TBKBP1, DCLK1, EDEM3, CCR9, VWA7, C11orf71, MAU2, CHMP1B, STIMATE, CTBS, KXD1, HGD, TBXA2R, CCND1, GLRX3, NKAPD1, EZH2,
ERG, C5, NPRL2, ATP1A1, FBLN1, MPIG6B, XK, APOE, TNK2, MAP3K7, ELAVL1, COMMD4, ORC1, CNPY2, HTR5A, KIF5C, ADH5, CDV3, ISYNA1, PLS1, ICAM3, RFC2, TRAPPC3, ARHGAP33, BIRC2,
AKAP8L, RALGDS, ARHGAP32, FERRY3, SLC5A6, ZC3H7B, HLTF, TLCD3A, GRN, ZNF586, PRPF18, TBC1D1, EN1, UTP25, HDAC6, DERA, HSP90B1, BBX, NREP, SLC14A2, ATP6V0A1, SIRT3, UBE2C, APEH, NR0B2,
MRPL11, RETREG2, BCKDK, ACO2, AP2S1, IFNA2, HLF, ATP6V1E1, CALM3, FSCN1, IGFBP1, HADHA, DHRS12, XRCC4, HEMK1, MBNL3, NRF1, BPESC1, CNMD, NOTCH1, UBE3B, TAF4, PYCR1, PTPRF, FN1,
IKBKB, CASP6, GPATCH1, FBXL12, ASPA, IQCH, HCG4B, EPOR, PPIL2, CLEC16A, LGR4, PLPP1, APBA1, PPID, LAP3, HLA-C, GNL3LP1, ATP2B1, ABCA4, NR0B1, ARHGAP19, BMP3, ZW10, HSD17B11, GABRB3,
BCLAF1, GLRX, CEP72, GAPDH, GHR, IL22RA1, ASIC2, ILK, COL1A1, APOO, TRAM2, ATP11A, BSPRY, PRCP, BAIAP2, YJU2, HERC6, IKBKE, HNF4G, MNAT1, CCDC59, FZD2, WASHC3, LOC644450, ENTREP3,
PHGDH, ALDH3A1, LIMCH1, JAK3, JPT2, HIGD2A, DMD, KIRREL1, NUSAP1, ARHGAP35, CDC45, NABP2, PSMB8, CA4, CCDC144A

Down-regulated or lower (95):
ELMO1, COPB2, CUL4B, EHMT1, DDR2, COL10A1, ZNF862, CASP3, ADAM22, CLUL1, OXCT1, FGFR2, B4GALT1, RXYLT1, ARHGEF18, BAD, EPRS1, LAGE3, ARHGEF40, CCL5, ETF1, ASB1, ZNF821, DEGS1, PAFAH1B3,
ARIH2, OPLAH, COPS8, ASS1, AGPAT1, IL1B, CASKIN2, DLK2, EGFR, ZNF83, ATP6V1D, ADAM17, XBP1, LRPPRC, ARHGDIB, CEP97, CALY, STAT5B, PDLIM2, ACOX1, DNPH1, NR1H2, SRC, COPS7B, CFAP68,
ITCH, SHB, GUCA2B, EYA2, DAXX, COX7A2, FERMT2, ARID5B, LSR, CHL1, IDH3G, CRK, LPGAT1, AUP1, SOD2, KNOP1, ACOT7, HESX1, TMEM8B, ADGRB3, SPINK2, PWP1, POP4, IARS2, KDSR,
ACAA2, H2AC8, BLOC1S1, KAZN, GALNT1, GMIP, PPP2R5D, ABCE1, NUP188, JMJD6, ASF1B, COPZ1, PIP4K2A, CNTNAP1, RAC2, API5, ID3, DAG1, ANKHD1, APAF1
